# Striatum Protein Module pM26 (Darkorange) PMID26900923

Organism: Mus musculus
Source: Enrichr library HDSigDB Mouse 2021
Set type: gene signatures collected for Huntington's disease research
Resource: https://www.hdinhd.org/

Genes (83):
Abcb8, Abhd12, Adam22, Adpgk, Afg3l2, Agbl4, Aifm1, Ak4, Ap3s2, Apmap, Apool, Arhgef40, Atp1b1, Atp1b2, Aup1, Cav1, Dhodh, Emc1, Eml3, Endod1, Erp44, Fam162a, Fam171a1, Gbf1, Ghitm,
Gja1, Immt, Iqcb1, Itgb2l, Klhl36, Lman1, Lonp1, Lrch2, Mal2, Mtfp1, Myl4, Nceh1, Ncln, Ndufv1, Ogdh, P4hb, Pdia3, Phkg2, Pick1, Pisd, Podxl, Ppa1, Rpl13, Samm50, Slc18a3,
Slc25a12, Slc25a13, Slc25a25, Slc25a27, Slc2a1, Slc30a1, Slc30a10, Slc38a3, Slc4a4, Slc6a9, Smim8, St7, Stim1, Tars2, Timm50, Tmed10, Tmed4, Tmed9, Tmem126b, Tmem222, Tmem256, Tmx1, Tomm40, Tomm40l, Ttyh1,
Ube2j1, Vars2, Vdac1, Vdac2, Vdac3, Vkorc1l1, Vps11, Ylpm1

Study: PMID:26900923
